Organism: Homo sapiens
Source: Harmonizome dataset Carcinogenome Chemical Perturbation Carcinogenicity Signatures
Set type: small molecule perturbation
Association: gene-small molecule perturbation associations by differential expression of gene following small molecule perturbation
Measurement: gene expression by L1000 assay

Increased expression (418):
DNAJB1, GADD45B, FOS, KIT, CEMIP2, TRIB1, HSPA1A, RGS2, HMOX1, PTGS2, DNAJB2, ID2, EGR1, PMAIP1, AGR2, TBPL1, CXCL2, SERPINE1, HSPA1B, PPP1R15A, FRS2, ALAS1, IER2, NFKBIB, IGFBP3,
HERPUD1, WIF1, COMP, RNASE7, NUCB2, PLA2G15, ADRB2, CHIC2, ALDOC, ATF3, SLC35B1, FOSB, BAG3, FHL2, DUSP14, HSPA6, MMP1, CCL3L3, H2BC12, IER5, CADM1, IL1B, IFRD1, P4HA2, RELB,
LOC128125814, OXSR1, NRBF2, SQSTM1, GOLT1B, TP53BP2, ARID5B, GADD45G, CDPF1, LIF, IST1, BZW2, UGDH, BAMBI, KRT34, JMJD6, IRF7, DHRS2, EGR3, EZH2, CCN2, MON1B, MAFF, CXCL3, POLD4,
FZD7, NUP93, SERPINB8, CHAC1, PSMC4, FOSL1, NUP58, HSPA5, ADM, AFF4, MAP1LC3B, GATA2, BUD31, CEBPG, RHOB, MMP10, RND1, RMC1, MYL9, CYTH2, NOSIP, MRPL18, H2BC9, CDKN2AIP, DNAJB4,
HSPA2, CTSL, RTF2, INPP4B, CGGBP1, RASAL2, PPY, FASTKD5, NPC1, GCC1, TSPAN13, HSPH1, ATG101, CTNNBL1, CITED2, PRKAA1, EDN1, TXNRD1, KLF10, HSPA8, INHBA, ELL2, KCTD5, CBR3, STX3,
AP1G1, PAF1, TNIP1, CAP1, WFS1, MCL1, TBCB, RBM42, PSMD2, PPP2R5E, TUBB2A, TUBB6, TUFT1, RALA, TNFAIP3, H2BC4, DDA1, SERPINB7, CAVIN3, CARS1, ULBP2, CSRP2, IFNG, GABPA, ARL14,
ATF4, ARC, YTHDF1, CDK2AP2, TCP11L1, GABPB1, LRP10, ARAP2, LIN37, GADD45A, MICB, IL23A, CCL4, COL4A1, KCNK1, EIF5A2, CAB39, CD69, RUNX3, CCNL1, DNAJA1, MSX2, FRMD4B, TNFSF14, JUN,
S100P, ZBTB10, PDPN, ID3, RHOC, LSG1, AKAP17A, TICAM1, MED17, HBEGF, ADO, GNA13, DYNLT3, IMPA1, MTHFD2, ZNF365, THBS1, ZFP36, YIPF1, BIRC3, RIOK3, CSRNP2, SMAD7, GARS1, DNAJC2,
MMP3, GFPT1, GRAMD2B, BTG1, CSGALNACT2, COPZ2, BECN1, ZNF473, SOX4, SMIM29, MCOLN1, RBM22, SF3B4, SLC3A2, MT1M, MMP9, SLC4A1AP, RLF, CRISPLD2, DHRS7, KLHL21, LOC127933115, PRRX2, FOXD1, KLF4,
CARMIL1, RAB8B, SLC38A2, GBA1, FEM1C, PDLIM1, CNN2, CHERP, HOXA1, RAP1B, IL36G, RGS16, CHMP2A, RNFT1-DT, BMP2, KLF6, STIMATE, KLHL7, PHLDA2, DERL2, LAGE3, CXCL1, RNASEH2A, GDI1, MYO5A,
PI3, SLC39A14, PLAUR, DNAJB9, ZCCHC8, YRDC, EIF1, TMBIM1, ABL2, STX1A, LGMN, FAM32A, CXCL8, GPRC5A, HSPB1, ISG20, CBLL1, TNFRSF12A, BRD2, FN1, DYNLRB1, SNIP1, CA2, PLK3, LRRC15,
BATF, ODF2, PKP1, NUPR1, ZRSR2, ABHD4, KXD1, CDK17, TMEM132A, EIF4A3, H2AC19, ZNF263, ISG15, GPR137B, EN1, ADRM1, UBE2A, SPSB1, C1S, WDR47, CD83, CD55, CSF2, DRAP1, TIMP2,
SH2D2A, CALCOCO2, EIF2B2, DUSP2, DKK1, BCAS2, RND3, TRAF6, CAVIN1, SIRT7, MICAL1, TFF3, ZNF267, FAM53C, ETHE1, RYBP, DUSP5, HTATIP2, VSIG2, ZNF668, SAP30BP, CLIP4, FICD, NDRG1, PPDPF,
TDG, KITLG, DDX39A, B3GNT2, EIF2AK3, CRYAB, ZC3HAV1, AKIP1, DNAJC3, RSRC2, ZBTB11, TNFSF9, MVP, H2AC7, S100A10, ZNF212, SNAI1, IER3, SPAG1, GNL2, TPM1, STK17A, GALNT10, LMO4, PRSS22,
ARL8B, SFMBT1, AEBP1, CABYR, PLEKHF1, SEC61B, EGR4, PLK2, PFKFB3, SPINK1, PDIA5, EIF5, IL2RA, CCDC59, HCAR3, DUSP12, LSR, SMURF1, RRAGC, ATP6V1E1, DNAJC1, CCDC88C, RTCA, RNF113A, AHCYL2,
COL5A2, RALY, SPHK1, IP6K2, CCL20, RAB11FIP5, ELOVL1, LGALSL, RNMT, EZR, PTPN21, LIMA1, RHOG, GPR176, ABTB2, CYP7A1, CLPB, COMMD3, MLLT11, IRF1, KRT6B, IL18RAP, TBX3, FOXJ3, EFNA1,
CRY1, FYN, MYH9, ORMDL2, ITPKC, CCT2, PEA15, GLRX2, PTPN1, NFKB2, TSC22D1, WDR44, BCL2A1, PPP3CC, SEC24A, ARL4A, HCFC2, SQOR

Decreased expression (736):
B4GAT1 COG2 TIMM9 HADH MSMO1 DDIT4 CPNE3 TRAP1 CD320 PRPF4 SLC29A2 AGL CISD1 THAP11 NIPSNAP2 PSRC1 CCNB1 NISCH UQCR10 SREBF1 IARS2 PCCB NCAPD2 NT5DC2 ABHD14A
TSEN2 ADI1 HEATR1 SUOX PPA2 SCARB1 SHPK USP19 PGM1 POLR2M PRPSAP2 STXBP2 DNM1 MRPS27 SPIN2B RUVBL1 TOP2A TP53 ZNF248 SLC35A1 PHKB FKTN DPYD CD58 UBE3C
DNAAF2 PLA2G12A DYNC2I1 CDK4 ANP32A LOC128966570 CCNB2 C1QBP TKT BSPRY NHLRC2 LRRC61 PIK3C2B ICE2 ZMYM3 KLHDC2 ZNF318 E2F5 ZNF451 TCEA2 ANGEL1 ZNF76 CCDC25 SYNJ2BP KIF4A
TMEM120B CNNM3 BTBD2 PCBD1 AGK AP5M1 SLC28A1 INTS14 HMGCR PIK3R1 TSPAN6 SCAP ARHGEF11 POMK NDUFA7 PRR15L SDHD ZNF514 ASB13 FOXK2 ALDH3A2 FDFT1 ST20-MTHFS C2CD5 TRAPPC13
GTPBP8 FBXO34 KIF14 NSDHL IPO9 TIPRL BASP1 ABCB6 NUP133 PCYOX1L ZNF467 POGLUT1 PIP4K2B INSIG1 MRNIP BIRC5 SLC37A4 PSME1 CCDC51 CAPN15 TXNRD3 LDHD CBR4 CAMKMT IFT81
PALB2 CLDN16 RHOT1 CIC PRCP ZXDC POLE2 EXTL2 DNPH1 MOGS FANCF PRKX TROAP SPG21 FAM20B MPZL2 LRP5 PEX11A MAT2B ELOVL6 CAAP1 DFFB SLC9A8 OXCT1 LGALS3BP
SPTSSA PDHB METTL8 PRDX3 PLS1 TRAK2 ERCC8 AMT BBS1 COQ2 FHL5 SLC25A10 DEAF1 CREG1 SHMT1 PIGN UBXN2B TARBP1 ECI1 ATP5PO SLC27A3 SPPL2A STAU2 COX16 TFAP4
DNAAF5 FAH HOXA5 SNX27 ARHGEF10L SOX12 HPS6 TMEM187 GLI3 SUCLA2 SLC25A12 CUEDC1 CLUH ZNF219 MAGEF1 PCYT2 SUCLG2 CTNNBIP1 RANBP10 HDHD3 AGGF1 SIK2 PSKH1 HGSNAT FCER2
SLC5A6 LRBA SRP9 BRCC3 SUV39H1 FBXO21 ZNF280D SDHB ESRRG AP3M2 NUP42 PPP1R12B DCK CSTF3 ERLIN2 ISYNA1 EEF2KMT POLE3 CYB5R5 FAM13A SACM1L UBAC1 SIRT5 RWDD2B RALGAPA1
SGSM2 NDUFB8 WASHC5 PMS1 MRPL12 ZNF623 DNAJC16 TASOR JAG2 COQ9 MTHFSD TRMT11 NBEA CELSR2 GET1 SYNE2 ANKRD10 TMEM80 LAMA5 IGFBP2 TKFC GEMIN4 CPT2 SOBP PTCD2
PHOSPHO2-KLHL23 APPL1 MTREX MNAT1 MCPH1 PAXIP1 LCT PIK3R2 ABCF3 NUDT6 INTS3 CDC25B AUH PRKAR1B MRPS2 ZNF512B ELF2 SCAI N4BP2L1 SERF1A ACVR2B MFF GEMIN2 PARG HS2ST1
ATMIN HELZ SLC2A9 MECR ICE1 PFAS DHRS1 WDR5B ACADM HMGN4 NR0B2 PRR3 NARS2 PFKM TSKU ITGAE STOML2 NCSTN LCMT2 PCCA DSN1 DAG1 POLDIP2 ADH7 TUBGCP4
MEIS1 FAM149A PGRMC2 FAT2 INTS9 BRD3 FZD4 STON1 PEX11B ZDHHC4 ACBD4 ZNF692 SPATS2 NPR1 DENND2D DHCR7 TMX1 PATZ1 SLC30A9 AQP3 IL10RB MCM3 ABHD18 SMARCD3 ZMYM4
SESN1 CETN3 POU2F1 ALDH7A1 BCKDHA GGT5 CASP8 NDUFS1 ARAP1 RPAP1 BLCAP FAM216A SRD5A1 JRK THTPA TNRC6B CPLANE1 IFT22 RPAP2 CIAPIN1 INTS5 ZNF493 LRP6 FLOT2 MRPL19
SH2B1 SDHAF3 DHFR HELLS EGFL8 QTRT1 SNX1 GGPS1 ASAH1 CSRNP3 CLPX CLEC16A PEX14 PRKCD FAT1 ZNF783 FNTA GINS1 PAM16 PRKDC USP25 HSD17B11 CRYZ ARHGAP15 TMA16
MLST8 EHMT2 LY6E HOXB5 SDHC CRTAC1 ZNF609 MAP3K5 COL1A2 OXR1 TMEM165 GLOD4 SMARCD2 SEMA6D TMT1A PANK3 KYAT1 KLHL29 TNNT3 HOOK1 HACL2 RPA3 TSC22D3 AGPAT1 RIN1
NUP210 TMEM231 LRRC17 USP13 NSMCE4A ING4 DMXL2 KAT8 ATP5ME TBCCD1 SLC35A5 CEP72 TTC19 RMI1 NDUFB6 RPIA ZNF83 OXA1L SDHA ARL17B NPPA FHIT LDAH ZDHHC6 MYC
ATP5F1D HOXB3 SREBF2 ANKRD17 ZMYM1 TACC2 RPGRIP1L SCAMP1 UROS RNF130 FOCAD PDE3B ZNF629 COG7 PSME3IP1 NUCKS1 TMEM209 TMEM177 ARB2A AGPAT3 ACOX2 HDHD5 TMBIM4 MIS18A G6PC3
CDC7 PAIP2B MYH10 NCAPD3 MXD4 PSIP1 VPS13A CEP170B COASY GSTCD KRT76 CTSO GBE1 PIK3R5 SPTBN2 DEK SP8 PDF POLD2 RPRD1A GTF2A2 VPS45 KLHDC3 EEF1B2 PTPRT
CLOCK PCGF2 ZSCAN9 TMEM186 FADS2 LSM5 ZKSCAN7 DNAAF3 ACO1 SUSD4 ICMT CD302 AK8 C1GALT1C1 METTL25B MYO5C NMU MEN1 CASQ2 STK11 PARP16 CYP2A6 MBTPS1 REEP1 PIGK
RBFOX1 SNUPN ETFB TGFB3 SLC35E2B CITED1 AAAS LBR RIDA SCGB1D1 VAV3 FAN1 GTF2IRD2B CCNF COQ6 PDGFD SLC5A5 ZBED8 TXNIP NDUFS7 ABR DERA CCDC102B KNOP1 TPCN1
WDR7 ANKRD26 S100G LY75-CD302 RAB4A DOCK1 MAP2K6 RAB20 ANKH PALMD NRSN2 PIAS1 ERC1 GUCY1B1 PFN2 CLDN6 PABPN1 FASTKD1 CYP4B1 H3-3A VDAC3 PBX1 COA4 AKAP11 AHCY
ZNF112 MEGF9 NTRK3 QARS1 BPIFA1 ALMS1 PLA2G4B ZNF556 OR1F1 DLK2 REV3L STAB1 TUT4 PAFAH1B3 TFB1M TAF5L VPS13D RABEPK AIFM1 GPD1L UNC50 NOPCHAP1 SMIM44 XPC PIGF
RBM4B ZNF43 ETV1 TRIM66 BGLAP MGA BCS1L DLAT KCTD3 ATAT1 ERBB4 LMAN2L PCLAF PARD6A TRAPPC11 MXI1 EPB41L5 XRCC3 GCN1 SLC47A1 DARS2 ABI3BP DNMT1 LARS1 ZNF606
KIF11 CLIC2 PIKFYVE CSF1R IPO4 ISOC2 TGIF2 TACO1 TRIM44 PIGR IDH1 ABCC10 DNAJC24 CTBP1 NCKIPSD PPP1R26 SIRT3 MDH1 COMMD8 TMEM43 MRTFB CDK10 FRAT1 ANKRA2 ATRIP
CAMK2G NR2F6 RGS7 KIAA0319L SSBP2 PPWD1 WDR77 LOC128966622 MPHOSPH9 CPNE7 POLL RYK CCNG1 HOXB2 TRIP13 ATF6 SEC31B MCF2L CADPS2 TP53BP1 RNF208 NHLRC1 DHRS12 MMS19 NR2F2
SGSH COX10 NKAPD1 LPCAT4 ASF1A CEP70 PPA1 PCMTD2 MKS1 ATP7A ACSL3 CHST10 RNF123 DNAJC11 SH2B2 EPHX2 ZNF148 TEAD3 ADH5 POLE SIGMAR1 DEXI TUFM WT1 ACOT2
URB2 NPM3 HEMK2 GCAT MDM4 KCNJ13 ZNF529 PTDSS2 FKBP5 ISOC1 ACYP2 PLK1 TBCD UFL1 NECAB3 AKAP7 ESRRA MMUT BACE2 ABCG5 MYOZ1 RAB13 DCAF8 FBXL2 THEM6
PLEKHA1 CAV3 UBE2D4 SPAST PPP1R9A MRPS14 WDR41 ENTR1 TMPRSS3 UNC5C SEMA4A GLRX5 CPOX TNS1 MKKS NDUFS6 GABRR2 MAEA WDR70 CUL5 TCTN3 RNASE6 RAB26 IRX4 ADORA3
FAM234B ELP4 CHODL CARTPT ALOX15 IFRD2 ST3GAL2 TZMP1 CAND2 GDF2 CPVL

Gene list: CRCGN016_MCF10A.WT.HP_24H:F13
thiram 99.96 um perturbation at 24 h in MCF10A.WT.HP (Carcinogenome)
